PCK2
Homo sapiens, Harmonizome dataset LINCS L1000 CMAP CRISPR Knockout Consensus Signatures

phosphoenolpyruvate carboxykinase 2 (mitochondrial). This gene encodes a mitochondrial enzyme that catalyzes the conversion of oxaloacetate to phosphoenolpyruvate in the presence of guanosine triphosphate (GTP). A cytosolic form of this protein is encoded by a different gene and is the key enzyme of gluconeogenesis in the liver. Alternatively spliced transcript variants have been described. [provided by RefSeq, Apr 2014] (NCBI Entrez Gene Database, 5106)

Link: https://ncbi.nlm.nih.gov/gene/5106
Set type: gene perturbation
Association: gene-gene associations by differential expression of gene A following perturbation of gene B
Measurement: gene expression by L1000 assay

Increased expression (249):
CHI3L1, SIRT3, MYBPC1, SOX9, SULT1C2, LTF, GABRP, TM4SF1, CLU, SRC, ALDH2, PPP1R3C, F5, KRT15, EREG, ALCAM, AZGP1, IL1RN, CYP1B1, DKK1, CHI3L2, CLIC3, PHLDA1, GPNMB, ADI1,
MET, TAGLN2, FGFR3, TIMP1, COL4A3, CPB1, PTN, SPRR3, TTN, SIK1, DIPK1A, PERP, MAGEA3, GSDME, MSMB, KRT14, ID1, ZNF395, BLNK, TM4SF4, GEM, NTRK2, MUC5AC, LYZ, TRIB3,
VTCN1, TBL1X, AK1, NT5DC2, FGG, SYNM, HMGN3, C4BPA, PDGFC, KCNN4, ALDH1A1, PRKCA, KLHL41, PKP1, TMEM158, GSAP, PDE8B, MAGEB2, SCGB1D2, TLR4, ZNF750, GBA1LP, VASP, PBX3, ARNT2,
MYL1, SLC7A5, TPM2, SPR, MMP7, AREG, GATM, JUNB, SMCO4, RAB13, KRT18, AQP9, BTG1, PSCA, KRT81, CD52, TPD52L1, SHTN1, CTSH, CRCT1, KRAS, CPS1, ADCY2, BGN, XIC,
PLEK2, ALDH3A1, MAOB, MYL2, SDC4, GSTP1, RGCC, MLF2, SLN, PELI1, ELF5, ACSL1, TGM3, KLHL21, HS3ST1, PDP1, H2BC12, ALB, FOXG1, ZBTB18, SPINK1, IGFBP6, HEY1, SRPK2, SORBS2,
TFF2, H1-0, MMP9, NMU, CRISP3, PLAAT1, NKX3-1, CSTA, WDTC1, SHB, SSX1, CD40, CKM, CAV2, ORM1, ANXA10, TNFRSF10B, SIM2, PALLD, MARCKSL1, ANO1, PBXIP1, MAGEA12, C5AR1, NEBL,
DLX5, MYH2, HSPB8, KAT2B, PPIB, TRPS1, SLCO4A1, ACTA1, CD84, TRIM29, PON3, SRSF11, CLDN10, VEGFC, BAG3, SERPINB5, ODC1, TLR5, TUBA1A, OMG, SERTAD2, SUSD5, STK26, GSTM3, TNNI2,
HSPA1A, CYRIA, KCNJ16, PGGHG, LRPAP1, MEIS2, COCH, SCN3A, GPRC5B, MTCL1, BUD23, TMEM131L, ITGAV, MAP4K4, FTH1, CNTN1, ORC1, CALR, RNF128, UAP1, FGA, KDM1A, KRT23, CXCL5, NOTCH2,
OFD1, ALOX5AP, C1QL1, WNT5A, GALNT10, FBN2, SLC25A13, DMTF1, KYNU, MBOAT2, CNN3, RIN2, ENTREP1, BICC1, NDRG2, TFR2, RTN2, CD82, FUCA1, BMAL2, FMO2, KRT5, NLRP2, PEG10, SERPINB9,
CKMT2, AMIGO2, CYP2C8, ARG2, SMS, LRRC23, NAV2, SALL1, PDE4DIP, SERPINA1, PTPN13, ZNF532, TMSB15A, ALOX5, TESC, MLF1, ID2, S100A3, JADE3, EXT1, APOC1, CDK5R1, IGFBP1, USP47

Decreased expression (250):
CXCL14, CLEC2B, ASS1, PTGER4, ZG16, SST, TXNDC9, THBS1, KRT20, FABP1, GPA33, PLA2G2A, AQP3, PCK1, STMN2, IFITM1, CASP10, LAMP5, NFKBIE, UGT2B17, SPON1, CLCA4, NRN1, GREM1, HSD11B2,
FAR2, PITX3, NVL, CLCA1, CA4, PCK2, CIAPIN1, COL15A1, TOX3, IGFBP5, TFF3, CLIC5, MS4A12, HOXD1, NELL2, MEP1A, IFI27, SEMA3B, CYTL1, SLC26A3, TGFBR3, FABP4, CDH6, CD93, AOC1,
ITM2C, SNHG32, SERPINF1, TSPAN7, CEACAM7, EMX2, TNFSF10, CHP2, TRIM36, LRRC19, GUCA2A, GDE1, HOXB7, CXCL12, BLTP2, SATB2, AQP8, PTGER2, CEACAM6, OLFM4, SLC44A4, PSMD10, ASRGL1, MSRB2, CASP1,
MYCN, MUC2, FCGBP, MFAP5, RSAD2, GUCA2B, NDUFAB1, CHN2, CLEC11A, MAB21L2, SYT1, NR2F2, PRR5L, QPRT, AKR1C3, TMPRSS4, TRH, CCNG1, ZBTB35, LGALS3BP, STOM, MX2, KCTD12, CD177, MLXIP,
FZD5, TDP1, IFIT1, MT1F, CHODL, COMP, CLDN7, WT1, ADH1B, TRPM4, ACKR3, LEFTY1, SLC27A2, RPL26L1, AMDHD2, PGAM1, CEACAM1, ADIRF, ACAA2, TXN, AKAP12, LIG1, SNAP25, TENT5C, ARL6IP5,
IGF1, GMDS, ECPAS, GNAQ, CHGB, GCG, SCUBE2, CLTB, CCT5, TFDP1, ESRP1, TMEM126B, SLC38A2, IL2RG, CCL8, STK10, MIS12, FASTKD5, DCPH1, MGAT4A, RNF138, PYCARD, ITGA6, RB1, RNH1,
BACE2, HLA-DRA, IFI44L, ME2, KHDRBS3, EPHB2, PGCKA1, NAAA, TMEM47, SLC25A24, ABCA8, SULT1A2, CAMK2N1, LGALS13, ITIH5, CDHR1, ARID5B, PPARG, PCCB, MMP3, MT1M, SLC4A4, ABCB1, OASL, CCL5,
LSM5, ETHE1, CXADR, DDAH2, SI, LOX, MECOM, TGFBR2, RFK, ASF1A, COG7, MYH11, ATP2C2, TCF21, PLAT, MUC4, MMP1, PTCH1, RNF130, PSMA7, ADAMDEC1, ATP5MC3, CCN2, PKP2, REEP5,
SERPINB6, GTF2H2B, PTGER3, FAM162A, CDKN1C, MS4A6A, LGALS1, TMEM230, PLSCR4, NXPE4, NEDD9, CEACAM5, IGFBP4, YWHAB, MAFG, OLFM1, HNRNPAB, MAN1A1, LIPT1, CXCR4, SKAP2, CARHSP1, SOX17, SFRP4, MARCKS,
BPHL, CTSS, BTNL8, ITSN1, CD96, HPGDS, GPM6B, WFDC1, NPR1, PURA, GBA3, CNIH4, CLDN3, ANKS1A, ANK2, CD48, MRPL22, TPBG, NSG1, CD3D, SEC23A, ADIPOQ, TSPAN13, BDH2, PROM1
